Gene list: CPC004 VCAP 24H-pizotyline malate-10.0
Species: Homo sapiens
Database: Enrichr library LINCS L1000 Chem Pert
Set type: genes differentially expressed after treatment with a drug or compound
Resource: https://clue.io/

Up-regulated or higher (12):
- ABI2 (abl interactor 2)
- ITGB1BP1 (integrin subunit beta 1 binding protein 1)
- FASTKD5 (FASTK mitochondrial RNA regulator 5)
- H2BC8 (H2B clustered histone 8)
- NOTCH1 (notch receptor 1)
- HIP1R (huntingtin interacting protein 1 related)
- NRIP3 (nuclear receptor interacting protein 3)
- ENPP1 (ectonucleotide pyrophosphatase/phosphodiesterase 1)
- BATF (basic leucine zipper ATF-like transcription factor)
- FAM224A (family with sequence similarity 224 member A)
- PPIC (peptidylprolyl isomerase C)
- GFAP (glial fibrillary acidic protein)

Down-regulated or lower (6):
- BLK (BLK proto-oncogene, Src family tyrosine kinase)
- BRCA2 (BRCA2 DNA repair associated)
- TARBP1 (tRNA guanosine 2 -O-methyltransferase TARBP1)
- TNFRSF21 (TNF receptor superfamily member 21)
- ATP6V1E1 (ATPase H+ transporting V1 subunit E1)
- MYDGF (myeloid derived growth factor)
